# Azithromycin (hydrate)_SHP-77

Organism: Homo sapiens
Source: Harmonizome dataset Tahoe Therapeutics Tahoe 100M Perturbation Atlas
Set type: drug perturbation
Association: gene-drug perturbation associations by differential expression of gene following drug perturbation
Measurement: gene expression by RNA-seq

Azithromycin (hydrate) perturbation in SHP-77 cell line (Tahoe Therapeutics)

Increased expression (100):
STC1, INHBA, PDE4D, NR3C1, MCL1, ZFHX3, EFNA5, FNDC3A, ASPH, DOCK5, MDGA2, IRS2, SDK1, AKAP12, PTCHD4, EXT1, SGIP1, ANKRD36C, MCTP1, PRRC2C, MT2A, GBE1, KLHL29, TOP1, AHI1,
VTI1A, BPTF, HSP90AB1, DNAJC6, FERMT2, PARP14, NCKAP5, MAN1A2, CDK13, SCFD2, EGFR, VMP1, RABGEF1, BLZF1, RORA, STXBP5, NR4A2, SON, TNFRSF21, VCL, XRCC5, ITGA2, CXCL8, TRA2A, NFIB,
IMMP2L, ITGB5, CNOT7, PMP22, CCT5, ASCL1, CAMK1D, DOCK4, CD55, BRD9, XRN1, EIF4G3, PNISR, MAP7, CTNNB1, SQSTM1, ITSN1, FOXP1, DCBLD2, SIL1, ADAM10, ERGIC2, TOM1L2, DEK, NSUN6,
MAST4, NOL10, PDK4, TENT5A, NBEA, ZFP91, INTS6, TAOK1, PLXNA2, SFSWAP, RNF111, LPP, NOVA1, THSD7A, RDX, SFMBT2, SENP6, TMEM263, MMAB, PPP4R3B, LYST, FBXO34, TBC1D4, MEF2A, TRA2B

Decreased expression (100):
- PTMA (prothymosin alpha)
- TENM1 (teneurin transmembrane protein 1)
- PDE10A (phosphodiesterase 10A)
- CALCA (calcitonin related polypeptide alpha)
- VGF (VGF nerve growth factor inducible)
- NALF1 (NALCN channel auxiliary factor 1)
- CPE (carboxypeptidase E)
- HNRNPA2B1 (heterogeneous nuclear ribonucleoprotein A2/B1)
- CENPF (centromere protein F)
- ENO1 (enolase 1)
- CHD7 (chromodomain helicase DNA binding protein 7)
- MKI67 (marker of proliferation Ki-67)
- PKM (pyruvate kinase M1/2)
- PEG10 (paternally expressed 10)
- RPL37A (ribosomal protein L37a)
- PDE4B (phosphodiesterase 4B)
- ASH1L (ASH1 like histone lysine methyltransferase)
- FTL (ferritin light chain)
- SYT1 (synaptotagmin 1)
- TOP2A (DNA topoisomerase II alpha)
- CACNA1D (calcium voltage-gated channel subunit alpha1 D)
- RPS25 (ribosomal protein S25)
- ADGRL2 (adhesion G protein-coupled receptor L2)
- PITPNM2 (phosphatidylinositol transfer protein membrane associated 2)
- RPS6 (ribosomal protein S6)
- NKAIN2 (sodium/potassium transporting ATPase interacting 2)
- NCOR1 (nuclear receptor corepressor 1)
- RTN4 (reticulon 4)
- RPLP1 (ribosomal protein lateral stalk subunit P1)
- GAPDH (glyceraldehyde-3-phosphate dehydrogenase)
- NDRG1 (N-myc downstream regulated 1)
- PCCA (propionyl-CoA carboxylase subunit alpha)
- RPS19 (ribosomal protein S19)
- TRIO (trio Rho guanine nucleotide exchange factor)
- HSP90AA1 (heat shock protein 90 alpha family class A member 1)
- HUWE1 (HECT, UBA and WWE domain containing E3 ubiquitin protein ligase 1)
- SEPTIN7 (septin 7)
- LOC112694756 (uncharaterized LOC112694756)
- CHGB (chromogranin B)
- PGK1 (phosphoglycerate kinase 1)
- CADM1 (cell adhesion molecule 1)
- KCNB2 (potassium voltage-gated channel subfamily B member 2)
- RPL26 (ribosomal protein L26)
- ATP5F1B (ATP synthase F1 subunit beta)
- RPS6KC1 (ribosomal protein S6 kinase C1)
- RPL19 (ribosomal protein L19)
- PABPC1 (poly(A) binding protein cytoplasmic 1)
- RERE (arginine-glutamic acid dipeptide repeats)
- NCAM1 (neural cell adhesion molecule 1)
- RPL8 (ribosomal protein L8)
- ROBO1 (roundabout guidance receptor 1)
- MSI2 (musashi RNA binding protein 2)
- UBA52 (ubiquitin A-52 residue ribosomal protein fusion product 1)
- POTEF (POTE ankyrin domain family member F)
- WAC (WW domain containing adaptor with coiled-coil)
- SLC35F4 (solute carrier family 35 member F4)
- RAD21 (RAD21 cohesin complex component)
- GSE1 (Gse1 coiled-coil protein)
- STMN1 (stathmin 1)
- RPL31 (ribosomal protein L31)
- SLC36A4 (solute carrier family 36 member 4)
- RPS27 (ribosomal protein S27)
- PLCB1 (phospholipase C beta 1)
- RNF213 (ring finger protein 213)
- SMOC1 (SPARC related modular calcium binding 1)
- HSPA5 (heat shock protein family A (Hsp70) member 5)
- RPL38 (ribosomal protein L38)
- S100A9 (S100 calcium binding protein A9)
- RPL7 (ribosomal protein L7)
- EEF2 (eukaryotic translation elongation factor 2)
- KDM3A (lysine demethylase 3A)
- RPS27A (ribosomal protein S27a)
- ADAM17 (ADAM metallopeptidase domain 17)
- RPS15 (ribosomal protein S15)
- HECTD4 (HECT domain E3 ubiquitin protein ligase 4)
- CCT6A (chaperonin containing TCP1 subunit 6A)
- CHST11 (carbohydrate sulfotransferase 11)
- RPL23 (ribosomal protein L23)
- MATR3 (matrin 3)
- HELZ (helicase with zinc finger)
- IARS1 (isoleucyl-tRNA synthetase 1)
- PDIA3 (protein disulfide isomerase family A member 3)
- RPS14 (ribosomal protein S14)
- GOLIM4 (golgi integral membrane protein 4)
- RAD51B (RAD51 paralog B)
- PGAP1 (post-GPI attachment to proteins inositol deacylase 1)
- TPT1 (tumor protein, translationally-controlled 1)
- VAV2 (vav guanine nucleotide exchange factor 2)
- CELF1 (CUGBP Elav-like family member 1)
- RPS20 (ribosomal protein S20)
- KHDRBS1 (KH RNA binding domain containing, signal transduction associated 1)
- DGKB (diacylglycerol kinase beta)
- SPTBN1 (spectrin beta, non-erythrocytic 1)
- HSPD1 (heat shock protein family D (Hsp60) member 1)
- RPS16 (ribosomal protein S16)
- PHIP (PHIP subunit of CUL4-Ring ligase complex)
- B2M (beta-2-microglobulin)
- ZBTB20 (zinc finger and BTB domain containing 20)
- RAPGEF5 (Rap guanine nucleotide exchange factor 5)
- RPS8 (ribosomal protein S8)
